Set: NDUFS7
Species: Homo sapiens
Database: Harmonizome dataset LINCS L1000 CMAP CRISPR Knockout Consensus Signatures
Description: NADH dehydrogenase (ubiquinone) Fe-S protein 7, 20kDa (NADH-coenzyme Q reductase). This gene encodes a protein that is a subunit of one of the complexes that forms the mitochondrial respiratory chain. This protein is one of over 40 subunits found in complex I, the nicotinamide adenine dinucleotide (NADH):ubiquinone oxidoreductase. This complex functions in the transfer of electrons from NADH to the respiratory chain, and ubiquinone is believed to be the immediate electron acceptor for the enzyme. Mutations in this gene cause Leigh syndrome due to mitochondrial complex I deficiency, a severe neurological disorder that results in bilaterally symmetrical necrotic lesions in subcortical brain regions. [provided by RefSeq, Jul 2008] (NCBI Entrez Gene Database, 374291)
Link: https://ncbi.nlm.nih.gov/gene/374291
Set type: gene perturbation
Association: gene-gene associations by differential expression of gene A following perturbation of gene B
Measurement: gene expression by L1000 assay

Increased expression (250):
KRT19, TFPI2, CADM1, RTN2, SERPINF1, EIF5A, C3, ASS1, CX3CR1, DLK1, HSPB8, PUDP, MXRA5, ITM2A, SPARCL1, GRB7, AQP1, TCTA, SPON1, MDK, AHR, SLC25A46, COL6A3, XIC, ZFPM2,
CPE, TMOD1, LDB3, LPAR1, SSPN, ATF3, OLFML3, MYBPC1, AREG, SCGB2A1, MAF, NEFH, IGFBP5, TNNT1, PTN, GJA1, EEF1A2, PAPSS2, EDNRA, LAMP3, GPR183, PEG3, RHOBTB3, PDLIM3, CFB,
RAB11FIP1, SCGB1D2, DCN, ACKR3, CXCL8, EGFL6, ADAMTS5, OLFM1, DDX10, ACTG2, SELENOP, BHLHE41, DPYSL3, H1-2, STC1, NIBAN1, CD93, MB, THBS2, ACP5, COL6A1, TSPAN7, AQP3, RNF125, KYNU,
CD99, SCGB2A2, HEY1, DNAJC12, TNFAIP6, PDGFRL, RAI2, CLCA4, EGR3, GUSBP3, LMO2, DES, PARM1, SMARCD3, LHFPL6, ADAMTS1, FEZ1, FNBP1, RNASE1, TUBB2A, NCAM1, MAOB, FBLN1, FOSB, AGT,
TMSB15A, ACTA1, TPBG, IL6R, A2M, BEX4, CDCP1, NAMPT, NPTXR, ST6GAL1, SGCE, GPM6B, MMP10, PLA2G2A, ALDH1A2, CCL20, CHI3L2, MAGEH1, SH3BGR, CKM, SOCS3, QKI, EGR2, SYT1, CP,
RARRES2, MFAP4, SLC39A8, INSR, FN1, SLN, LXN, VASH1, ZW10, FCGBP, LRRC17, TOX3, PIP, IL6, ARCN1, LITAF, PLAT, CD200, TGM2, COG7, CASP1, RCAN2, NPY1R, CDC42, TFPI,
WASL, SKAP2, SAMSN1, PRDX2, C14orf132, ANGPTL2, GPRC5B, CNN1, CPD, COL6A2, SCG5, COLEC12, B3GALNT1, COL14A1, FGFR2, TSPAN31, CTSH, ATP1A2, MMP7, NAV3, GREB1, PLXDC1, KCNJ2, UBE4A, DHRS9,
SPATS2L, MYOT, EPHX1, DUSP5, CHGB, S100A14, COL11A1, TTN, CLDN7, SHC1, FOXA1, NEU1, ITPKB, DCLK1, RARRES1, EFHD1, MAN1C1, OGN, TMEM158, SRPRA, GPR137B, ACTN2, BTG2, TPM2, NNMT,
TBX3, POSTN, APLP2, CPM, MOCOS, EVI2A, IRF8, SYNDIG1, MITF, PIEZO2, PMP22, BACE1, APOBEC3G, DOK5, IFI6, ACTA2, STON1, COX7A1, SV2B, PTPRK, TRIM36, FRY, GMPR, COL4A5, EGR1,
RADX, GYG2, PGBD5, ALOX5, CDC42SE1, DEFB1, MEF2C, PSIP1, ANKRD10, KLHL24, IGF1, ZEB2, RGCC, IL1R1, SOBP, AGR2, BIK, TNFAIP3, GUCY1B1, PKIA, GABARAPL1, TGFBI, CASP2, FXYD6, H2BC5

Decreased expression (250):
RPS4Y1, S100A12, PCNA, CA12, NFATC3, FCN1, ALDH1A1, E2F2, CPS1, PRG2, PPBP, CENPE, KRT14, KRT16, PERP, UBE2S, CRLF1, PLEKHJ1, LSM7, LIG1, LGALS4, WASHC4, PLBD1, CHPT1, KDM5D,
CD79A, LMNB2, CYP4F3, CXCL14, TMEM243, PAWR, HMG20B, MICALL1, TGFBR2, KYAT3, TCL1A, TCN1, TIMM9, SCD, GSTA4, FZD6, C2CD5, RPL36, SNRPB, SGPP1, CTSV, VPREB3, PFKL, CLIC3, SYNE2,
CIAO3, CALML3, KLF5, EML4, KIF14, ITGA6, MT1X, PCDH9, USP6NL, GZMK, HIP1R, ELP1, SULT1C2, POLE2, CD19, EIF6, NPR3, JADE1, PF4, ANXA3, ARHGEF10, AKR1C3, DSG3, MED13, NBEAL2,
MBOAT7, PNN, GPX2, STAT1, KIF5B, SHMT1, DPEP1, CD8A, UBR7, SRSF1, MNAT1, KLF13, GSTP1, ADISSP, ITGB1BP1, SERPINB7, PTCH1, TRIM28, HAUS4, TESC, FUBP1, SORBS3, MYO5C, TBC1D31, ABLIM1,
RGS2, TIMM13, VIM, MBD2, PIGB, SLC17A3, DLGAP5, ANXA13, EPS8L3, PILRB, S1PR4, BCR, CEP55, CCNL2, MTARC1, EIF1AY, RCN2, SREBF1, MT1H, AXIN1, ESD, HNRNPA1, UTRN, HMGB1, MZT2A,
CD320, P4HB, SNRPA, CYFIP2, CCDC85B, SPRY2, BCL11B, RAP1GAP, LRCH4, PLK1, MAP2K2, OAZ1, SPRR1A, NRGN, DAPK1, LTA4H, GCNT1, BPI, GZMB, SNX5, TM4SF4, ACAA2, PXMP2, CCN2, LSM5,
SMAGP, PAN2, DYNC1LI2, CLC, ZNF580, RPS27L, ADM, CEACAM8, NKG7, PAX5, KANK1, GNB2, FSTL3, KIF11, ITGBL1, SH3YL1, RPL10, GZMA, CRISP3, TLE5, SLC47A1, LUC7L3, CKS2, CD9, OXTR,
EEF1D, TMEM106C, HOXA10, BANK1, USH1C, PSMC5, ARG1, SNRNP70, JUP, MGAM, PKP1, TARBP1, BMP2, RMND1, NOP56, SEPHS1, TPD52L1, BTG1, TBCD, SLC27A2, NUSAP1, DMTF1, CIRBP, DCXR, ITPA,
PMS1, FPGS, FKBP11, RNF126, LGALS2, FERMT1, EPB41L4B, SRSF5, ITGB3BP, H1-0, SF3A2, TCF7L2, ALCAM, GPI, CA9, RPS17, KHK, FASN, FAM53B, RFNG, TP53I3, LGR4, NIT2, HAS2, ASPM,
MUC1, ASAP2, FOXA2, SMC6, FNBP1L, RASSF1, PARP2, MAP7, GNAI3, ITPRID2, RAD51C, NBPF10, APOBEC3A, MT1G, RBM41, PLIN1, DDX3Y, CPSF1, LEPROT, IKZF1, HSPA2, ALDH2, PTBP1, CCNA2, GTSE1
